Gene set: fenoterol-5432
Species: Homo sapiens
Database: Harmonizome dataset CMAP Signatures of Differentially Expressed Genes for Small Molecules
Set type: small molecule perturbation
Association: gene-small molecule associations by differential expression of gene following small molecule perturbation
Measurement: gene expression by microarray

Increased expression (98):
- ITPR2 (inositol 1,4,5-trisphosphate receptor type 2)
- CDK14 (cyclin dependent kinase 14)
- DNALI1 (dynein axonemal light intermediate chain 1)
- PDGFB (platelet derived growth factor subunit B)
- INE1 (inactivation escape 1)
- ROBO3 (roundabout guidance receptor 3)
- JHY (junctional cadherin complex regulator)
- GJB3 (gap junction protein beta 3)
- GSTM5 (glutathione S-transferase mu 5)
- FOXH1 (forkhead box H1)
- HEY2 (hes related family bHLH transcription factor with YRPW motif 2)
- MZF1 (myeloid zinc finger 1)
- SERPINA5 (serpin family A member 5)
- TAS2R10 (taste 2 receptor member 10)
- NPFF (neuropeptide FF-amide peptide precursor)
- SERPINA7 (serpin family A member 7)
- CD86 (CD86 molecule)
- OR1E1 (olfactory receptor family 1 subfamily E member 1)
- ANGPTL2 (angiopoietin like 2)
- TICAM1 (TIR domain containing adaptor molecule 1)
- BAZ2A (bromodomain adjacent to zinc finger domain 2A)
- AIF1 (allograft inflammatory factor 1)
- SIGLEC7 (sialic acid binding Ig like lectin 7)
- RUNX1 (RUNX family transcription factor 1)
- S100A7 (S100 calcium binding protein A7)
- KCNMB2 (potassium calcium-activated channel subfamily M regulatory beta subunit 2)
- LPCAT3 (lysophosphatidylcholine acyltransferase 3)
- ABI2 (abl interactor 2)
- ASIC1 (acid sensing ion channel subunit 1)
- TAF6L (TATA-box binding protein associated factor 6 like)
- NEK9 (NIMA related kinase 9)
- DCBLD2 (discoidin, CUB and LCCL domain containing 2)
- SCRG1 (stimulator of chondrogenesis 1)
- HYMAI (hydatidiform mole associated and imprinted)
- PGAP3 (post-GPI attachment to proteins phospholipase 3)
- LY75 (lymphocyte antigen 75)
- LOX (lysyl oxidase)
- ECE1 (endothelin converting enzyme 1)
- OPN1SW (opsin 1, short wave sensitive)
- ALDH1L1 (aldehyde dehydrogenase 1 family member L1)
- PTPN11 (protein tyrosine phosphatase non-receptor type 11)
- TMEM176A (transmembrane protein 176A)
- BCL2A1 (BCL2 related protein A1)
- PRB1 (proline rich protein BstNI subfamily 1)
- MAB21L2 (mab-21 like 2)
- RTEL1 (regulator of telomere elongation helicase 1)
- PCNX2 (pecanex 2)
- IL1RN (interleukin 1 receptor antagonist)
- GPC3 (glypican 3)
- OR2B6 (olfactory receptor family 2 subfamily B member 6)
- USP7 (ubiquitin specific peptidase 7)
- TRMO (tRNA methyltransferase O)
- BMP1 (bone morphogenetic protein 1)
- PCDHA5 (protocadherin alpha 5)
- FRAS1 (Fraser extracellular matrix complex subunit 1)
- FLT1 (fms related receptor tyrosine kinase 1)
- CACNA1D (calcium voltage-gated channel subunit alpha1 D)
- STARD3 (StAR related lipid transfer domain containing 3)
- EGFR (epidermal growth factor receptor)
- CYP2W1 (cytochrome P450 family 2 subfamily W member 1)
- GM2A (ganglioside GM2 activator)
- SFTPB (surfactant protein B)
- PCSK6 (proprotein convertase subtilisin/kexin type 6)
- ZBTB22 (zinc finger and BTB domain containing 22)
- PRUNE2 (prune homolog 2 with BCH domain)
- UCHL1 (ubiquitin C-terminal hydrolase L1)
- ACTN2 (actinin alpha 2)
- POFUT1 (protein O-fucosyltransferase 1)
- CDK18 (cyclin dependent kinase 18)
- HDAC11 (histone deacetylase 11)
- NOX3 (NADPH oxidase 3)
- H6PD (hexose-6-phosphate dehydrogenase/glucose 1-dehydrogenase)
- MON2 (MON2 regulator of endosome-to-Golgi trafficking)
- GYPB (glycophorin B (MNS blood group))
- COL14A1 (collagen type XIV alpha 1 chain)
- FGF1 (fibroblast growth factor 1)
- DOP1B (DOP1 leucine zipper like protein B)
- RFPL1S (RFPL1 antisense RNA 1)
- AMPD3 (adenosine monophosphate deaminase 3)
- ETV6 (ETS variant transcription factor 6)
- C5AR2 (complement C5a receptor 2)
- RCN1 (reticulocalbin 1)
- CACNA2D1 (calcium voltage-gated channel auxiliary subunit alpha2delta 1)
- ADAM5 (ADAM metallopeptidase domain 5 (pseudogene))
- SLC24A2 (solute carrier family 24 member 2)
- DTNA (dystrobrevin alpha)
- SLC24A3 (solute carrier family 24 member 3)
- SLCO2A1 (solute carrier organic anion transporter family member 2A1)
- NPR1 (natriuretic peptide receptor 1)
- VPS13A (vacuolar protein sorting 13 homolog A)
- SLC2A1 (solute carrier family 2 member 1)
- RASSF9 (Ras association domain family member 9)
- PASK (PAS domain containing serine/threonine kinase)
- BICC1 (BicC family RNA binding protein 1)
- REEP2 (receptor accessory protein 2)
- B3GNT3 (UDP-GlcNAc:betaGal beta-1,3-N-acetylglucosaminyltransferase 3)
- CDH18 (cadherin 18)
- MDM2 (MDM2 proto-oncogene)

Decreased expression (98):
- MPI (mannose phosphate isomerase)
- PCDHB13 (protocadherin beta 13)
- IFI6 (interferon alpha inducible protein 6)
- RPGRIP1L (RPGRIP1 like)
- NDST2 (N-deacetylase and N-sulfotransferase 2)
- GUSBP3 (GUSB pseudogene 3)
- ASPHD1 (aspartate beta-hydroxylase domain containing 1)
- INPP5J (inositol polyphosphate-5-phosphatase J)
- ZNF350 (zinc finger protein 350)
- NIPAL2 (NIPA like domain containing 2)
- STEAP4 (STEAP4 metalloreductase)
- CLSPN (claspin)
- ALPK1 (alpha kinase 1)
- NME6 (NME/NM23 nucleoside diphosphate kinase 6)
- TGFB1I1 (transforming growth factor beta 1 induced transcript 1)
- MAGI1 (membrane associated guanylate kinase, WW and PDZ domain containing 1)
- HERC6 (HECT and RLD domain containing E3 ubiquitin protein ligase family member 6)
- SPIDR (scaffold protein involved in DNA repair)
- VIPR1 (vasoactive intestinal peptide receptor 1)
- MPP2 (MAGUK p55 scaffold protein 2)
- NXPE3 (neurexophilin and PC-esterase domain family member 3)
- DBF4B (DBF4B-CDC7 kinase regulatory subunit)
- THBS3 (thrombospondin 3)
- H2BC17 (H2B clustered histone 17)
- AKR1B1 (aldo-keto reductase family 1 member B)
- SERPINE2 (serpin family E member 2)
- DOCK1 (dedicator of cytokinesis 1)
- CLCF1 (cardiotrophin like cytokine factor 1)
- CAPN15 (calpain 15)
- COBL (cordon-bleu WH2 repeat protein)
- LHFPL2 (LHFPL tetraspan subfamily member 2)
- MCC (MCC regulator of Wnt signaling pathway)
- MRPS18C (mitochondrial ribosomal protein S18C)
- LOC100286895 (cell division cycle 27 homolog pseudogene)
- C1orf159 (chromosome 1 open reading frame 159)
- ABI3BP (ABI family member 3 binding protein)
- PPT2 (palmitoyl-protein thioesterase 2)
- PLD2 (phospholipase D2)
- H3C6 (H3 clustered histone 6)
- ZNF778 (zinc finger protein 778)
- C10orf95 (chromosome 10 open reading frame 95)
- POLH (DNA polymerase eta)
- DNMT3A (DNA methyltransferase 3 alpha)
- MRPL41 (mitochondrial ribosomal protein L41)
- ACTG2 (actin gamma 2, smooth muscle)
- TBC1D17 (TBC1 domain family member 17)
- ACSL4 (acyl-CoA synthetase long chain family member 4)
- SMPD2 (sphingomyelin phosphodiesterase 2)
- ZNF747 (zinc finger protein 747)
- SASH1 (SAM and SH3 domain containing 1)
- KYAT1 (kynurenine aminotransferase 1)
- ENTREP1 (endosomal transmembrane epsin interactor 1)
- SETD1A (SET domain containing 1A, histone lysine methyltransferase)
- H1-3 (H1.3 linker histone, cluster member)
- STEAP1 (STEAP family member 1)
- WDR18 (WD repeat domain 18)
- PLCB3 (phospholipase C beta 3)
- TIMM50 (translocase of inner mitochondrial membrane 50)
- GRB7 (growth factor receptor bound protein 7)
- SUZ12P1 (SUZ12 pseudogene 1)
- TRMT2A (tRNA methyltransferase 2A)
- ZFP30 (ZFP30 zinc finger protein)
- TM7SF3 (transmembrane 7 superfamily member 3)
- GLCE (glucuronic acid epimerase)
- RAD54L2 (RAD54 like 2)
- ATAD5 (ATPase family AAA domain containing 5)
- H2AC18 (H2A clustered histone 18)
- PRKCE (protein kinase C epsilon)
- RFNG (RFNG O-fucosylpeptide 3-beta-N-acetylglucosaminyltransferase)
- ZNF480 (zinc finger protein 480)
- ACBD4 (acyl-CoA binding domain containing 4)
- ATP10D (ATPase phospholipid transporting 10D (putative))
- BST2 (bone marrow stromal cell antigen 2)
- A4GALT (alpha 1,4-galactosyltransferase (P1PK blood group))
- THRAP3 (thyroid hormone receptor associated protein 3)
- MC1R (melanocortin 1 receptor)
- EXD3 (exonuclease 3'-5' domain containing 3)
- SLC35C1 (solute carrier family 35 member C1)
- DNAL4 (dynein axonemal light chain 4)
- KREMEN2 (kringle containing transmembrane protein 2)
- ANP32A-IT1 (ANP32A intronic transcript 1)
- TRIM5 (tripartite motif containing 5)
- TESC (tescalcin)
- B3GALT4 (beta-1,3-galactosyltransferase 4)
- DFFB (DNA fragmentation factor subunit beta)
- ARHGEF6 (Rac/Cdc42 guanine nucleotide exchange factor 6)
- SCN1B (sodium voltage-gated channel beta subunit 1)
- SMCO4 (single-pass membrane protein with coiled-coil domains 4)
- NAV2 (neuron navigator 2)
- CBX4 (chromobox 4)
- ADGRE5 (adhesion G protein-coupled receptor E5)
- TUBG2 (tubulin gamma 2)
- SENP7 (SUMO specific peptidase 7)
- GLB1L (galactosidase beta 1 like)
- MICOS10P1 (MICOS10 pseudogene 1)
- DAPP1 (dual adaptor of phosphotyrosine and 3-phosphoinositides 1)
- KPNA5 (karyopherin subunit alpha 5)
- POLR1F (RNA polymerase I subunit F)
